Gene set: CDV3
Species: Homo sapiens
Database: Harmonizome dataset CM4AI KOLF21J CRISPRi Gene Perturbation Atlas
Description: CDV3 homolog (mouse).  (NCBI Entrez Gene Database, 55573)
Set type: gene perturbation
Association: gene-gene perturbation associations by differential expression of gene A following perturbation of gene B
Measurement: gene expression by RNA-seq

Increased expression (197):
TREM2 PAX6 LYVE1 GYPB GYPA TNFRSF4 KIAA0319 PCDH8 TDRD9 SKOR2 SH2D6 CASP4 FBXL8 SPAM1 MC4R RSPH6A BTC DDX41 TEX13B CRB1 MS4A18 BACH2 SMIM5 ACOT12 BMP3
BMP5 TBC1D3 CHRNB2 NWD1 CYP4A22 PPP4R1 VSX1 ATOH8 PTK6 FABP12 F2 TRIM42 NEUROG2 SPDYE11 LGI1 GMNC LRRC63 DHRS9 H4C15 SOHLH1 CEACAM5 SMLR1 RSPH4A TMPRSS4 GRAP
TSPAN8 OR52E4 EIF4H ALDOB NECTIN4 H3C14 H3C3 CIBAR2 ODAPH GARIN1A DUSP29 GK3 GASK1B UGT2B4 ABCA8 TUBA4B IL12RB1 RS1 LOC390937 RAET1E GJA3 SLC6A19 LRRD1 CEMP1 MDFIC2
IRF8 TNFRSF17 CNTN5 DLK2 IL16 ACE2 PGLYRP2 PRR4 C3orf80 CLEC3A VTN TPH1 SST GPR12 CSTA CLDN34 SUPT20HL2 PRSS37 OXGR1 SHOX2 IGFBP5 CTRB1 TMPPE FLVCR1 NKX6-3
ROS1 NCR3 TPSG1 CALHM1 FBP2 ASTL FSHR UTS2B LRRC3 COL17A1 NRIP1 SEC14L3 DSC1 STAT5A FOXE3 B4GALNT2 VAV1 SERINC4 TRADD IL12A NPR3 PSMA1 TEX36 PSG11 CSTL1
MB SSX3 NLRP14 GCSAML GPR179 OXER1 AOC1 NEUROD1 PASD1 CD22 SLC36A3 C10orf90 SYTL4 CECR2 OR1B1 ECM2 GBX2 CARD9 NUTM2D SCN3A FADS6 NPAS4 C22orf31 KCNJ15 OR56B1
CD80 TUBAL3 SSC4D STT3B RIDA BCLAF3 KCNA7 AUP1 IFNE GPR22 SLC17A8 LCN15 SUCLG2 SFRP5 GATM PRP4K NDUFA10 ZNF70 VPS13A SPRING1 LGSN TTC12 SLC22A5 SPAG7 NNT
AASS GPR158 DYNC2I1 AKIRIN1 MRPS17 BMPR1A EFNB1 VSTM5 CUEDC1 CEP120 ISCA1 ZNF830 TNFSF13B MFSD2A ANKRD27 SETBP1 MCMDC2 LIN7A RNF19A GCNT2 PAM GPR78

Decreased expression (104):
ZNF624, MANSC4, PCDHA5, ALMS1, BCAP29, TAF9, CILP2, REEP1, GFRA3, ALPK1, ANKAR, ZFP2, PADI2, LIF, CCDC174, ADGRG3, BTG3, CDV3, PIEZO2, BACE2, PHB1, REC114, MC1R, SFTPD, GLRA1,
SP6, SLC22A6, OR10A2, ABRA, FXYD3, SSTR5, UCP3, STING1, CLDN14, ZC3H11C, ZFP3, CBLN3, PLEKHO1, ISM2, ZMAT2, CAPN14, SERPINA10, LMO1, C17orf113, MAEL, HLA-DOB, LY96, RIPPLY2, OR52N2, PXT1,
FUT3, HTR1B, PTGDR, NECTIN1, DGLUCY, TXN2, TFCP2L1, TUBA4A, OPLAH, MUC4, C4orf33, ADCK5, TMX2, MGAT2, CYP3A7, TMEM168, CYBRD1, LRRC66, EAF1, ZNF143, GLRB, DPRX, ZNF512, EPRS1, PCSK2,
LIN28A, EPG5, PRR13, SYK, IFT38, SLX9, HEATR5B, ACO2, RAPGEF6, BRWD3, FAM13C, SPATA7, GTPBP1, SLC33A1, SH3BGRL3, UTP23, TMEM52, PCDH19, RASGRP4, ARAP2, TPH2, SLC38A2, LECT2, CYP2C18, CHTF8,
SULT2B1, MRPL17, RERG, B4GALNT3
